Gene list: CPC004 VCAP 6H-pifithrin- ?-10.0
Species: Homo sapiens
Database: Enrichr library LINCS L1000 Chem Pert
Set type: genes differentially expressed after treatment with a drug or compound
Resource: https://clue.io/

Up-regulated or higher (65):
- ALDOB (aldolase, fructose-bisphosphate B)
- AMT (aminomethyltransferase)
- AMZ2 (archaelysin family metallopeptidase 2)
- ANK1 (ankyrin 1)
- ANKRD12 (ankyrin repeat domain 12)
- APEH (acylaminoacyl-peptide hydrolase)
- APOC4 (apolipoprotein C4)
- ARHGAP26 (Rho GTPase activating protein 26)
- ASGR2 (asialoglycoprotein receptor 2)
- ATXN10 (ataxin 10)
- B3GALT1 (beta-1,3-galactosyltransferase 1)
- BRCA2 (BRCA2 DNA repair associated)
- CA14 (carbonic anhydrase 14)
- CASKIN2 (CASK interacting protein 2)
- CASP6 (caspase 6)
- CD81 (CD81 molecule)
- CDHR1 (cadherin related family member 1)
- CEP97 (centrosomal protein 97)
- CLN3 (CLN3 lysosomal/endosomal transmembrane protein, battenin)
- CRLF2 (cytokine receptor like factor 2)
- CYLD (CYLD lysine 63 deubiquitinase)
- DBH (dopamine beta-hydroxylase)
- DICER1 (dicer 1, ribonuclease III)
- DTL (denticleless E3 ubiquitin protein ligase adapter)
- EP300 (EP300 lysine acetyltransferase)
- EPS8 (EGFR pathway substrate 8, signaling adaptor)
- ERGIC3 (ERGIC and golgi 3)
- HSPH1 (heat shock protein family H (Hsp110) member 1)
- INVS (inversin)
- ITGA2B (integrin subunit alpha 2b)
- KCND3 (potassium voltage-gated channel subfamily D member 3)
- KLHL21 (kelch like family member 21)
- LYRM1 (LYR motif containing 1)
- METTL4 (methyltransferase 4, N6-adenosine)
- MYLK (myosin light chain kinase)
- NOC2L (NOC2 like nucleolar associated transcriptional repressor)
- NPBWR2 (neuropeptides B and W receptor 2)
- PLSCR2 (phospholipid scramblase 2)
- PLSCR4 (phospholipid scramblase 4)
- PLXDC1 (plexin domain containing 1)
- PLXNA1 (plexin A1)
- PODXL (podocalyxin like)
- POLR3F (RNA polymerase III subunit F)
- PTK2B (protein tyrosine kinase 2 beta)
- RAB27A (RAB27A, member RAS oncogene family)
- RFPL2 (ret finger protein like 2)
- RFX1 (regulatory factor X1)
- RNASEH2A (ribonuclease H2 subunit A)
- RNF34 (ring finger protein 34)
- RPAP1 (RNA polymerase II associated protein 1)
- RPL31 (ribosomal protein L31)
- SIKE1 (suppressor of IKBKE 1)
- SLC22A1 (solute carrier family 22 member 1)
- SLC29A1 (solute carrier family 29 member 1 (Augustine blood group))
- SLC30A10 (solute carrier family 30 member 10)
- SLC38A7 (solute carrier family 38 member 7)
- SLC3A2 (solute carrier family 3 member 2)
- SPPL2B (signal peptide peptidase like 2B)
- SQLE (squalene epoxidase)
- SRC (SRC proto-oncogene, non-receptor tyrosine kinase)
- SRGN (serglycin)
- SSTR3 (somatostatin receptor 3)
- SYNGR3 (synaptogyrin 3)
- TMEM258 (transmembrane protein 258)
- WASHC3 (WASH complex subunit 3)

Down-regulated or lower (35):
- CDC14B (cell division cycle 14B)
- BAIAP2 (BAR/IMD domain containing adaptor protein 2)
- FBXO11 (F-box protein 11)
- TP53BP1 (tumor protein p53 binding protein 1)
- IL1R1 (interleukin 1 receptor type 1)
- DAPK1 (death associated protein kinase 1)
- COPS8 (COP9 signalosome subunit 8)
- ATP2B3 (ATPase plasma membrane Ca2+ transporting 3)
- OR10J1 (olfactory receptor family 10 subfamily J member 1)
- TMEM230 (transmembrane protein 230)
- CPNE3 (copine 3)
- ACOX1 (acyl-CoA oxidase 1)
- NHLRC2 (NHL repeat containing 2)
- CCL18 (C-C motif chemokine ligand 18)
- GABBR1 (gamma-aminobutyric acid type B receptor subunit 1)
- NRSN2 (neurensin 2)
- ITCH (itchy E3 ubiquitin protein ligase)
- APMAP (adipocyte plasma membrane associated protein)
- NPAS2 (neuronal PAS domain protein 2)
- PTPN13 (protein tyrosine phosphatase non-receptor type 13)
- H4C4 (H4 clustered histone 4)
- PPID (peptidylprolyl isomerase D)
- C14orf93 (chromosome 14 open reading frame 93)
- MTCL1 (microtubule crosslinking factor 1)
- TAF6 (TATA-box binding protein associated factor 6)
- GOLGA1 (golgin A1)
- HLA-DRA (major histocompatibility complex, class II, DR alpha)
- NALF2 (NALCN channel auxiliary factor 2)
- CMPK1 (cytidine/uridine monophosphate kinase 1)
- ANAPC5 (anaphase promoting complex subunit 5)
- DKK3 (dickkopf Wnt signaling pathway inhibitor 3)
- CD27 (CD27 molecule)
- BRD3OS (BRD3 opposite strand)
- GABBR2 (gamma-aminobutyric acid type B receptor subunit 2)
- ALDH7A1 (aldehyde dehydrogenase 7 family member A1)
